Gene set: Palbociclib Gsk3326595 A375 Palbociclib Gsk Rnaseq GSE133568 2
Species: Homo sapiens
Database: Enrichr library RNAseq Automatic GEO Signatures Human
Study: GSE133568
Set type: genes differentially expressed between conditions of a GEO RNA-seq study

Up-regulated or higher (250):
ABCA7, ABCD1, ACOX1, ADAM12, ADAM19, ADAM23, ADGRF1, AKT1S1, AMACR, ANKRD1, APMAP, ARFIP2, ARRDC4, ATG2A, ATOSA, ATOSB, ATOX1, ATP6V0E1, AVPR2, B3GAT3, BBLN, BLCAP, BMP1, BSCL2, C1orf122,
C3, CARD6, CCN3, CCND1, CD55, CD74, CDH19, CDKN1A, CDR1, CERCAM, CHPF, CHPF2, CHST11, CIITA, CLU, COL17A1, COL27A1, COL4A5, COL6A3, CORO1B, CPA4, CPEB4, CST3, CTSA, CTSD,
CYBA, CYFIP2, DCC, DGKQ, DNASE1L1, DNER, DNM3, DUSP10, DYRK1B, EEF1A2, EFR3B, EHD3, EPPK1, FAM234A, FAM78B, FBN1, FKBP10, FN1, FRMD8, FTH1, FYB1, GABARAP, GABARAPL1, GAP43, GBA1,
GDF11, GLIPR1, GLMP, GMIP, GPNMB, GRIK2, GRINA, GRN, GSN, HBE1, HLA-B, HLA-DRA, HLA-DRB1, HLA-DRB4, HLA-E, IDS, IDUA, IFI30, IGFBP3, IL1B, IRGQ, ISLR, ITGA1, ITPR1, JUP,
KRT15, LAMB2, LAMB3, LGALS3BP, LGR6, LIMA1, LONRF2, LPAR2, LRP10, LRRC17, LTBP3, LYPLA2, MAN2B1, MAN2B2, MANBA, MAP1A, MAP1LC3B, MAPK8IP1, MCC, MCF2L, MEGF6, MGAM2, MIB2, MIR1915HG, MMP1,
MMP15, MMP2, MMP24OS, MMP3, MR1, MT-CO2, MVP, MXD4, MYH15, NACC2, NADSYN1, NCDN, NCSTN, NEBL, NEFL, NEU1, NPDC1, NPTXR, ORAI3, OSBPL7, OTOGL, PAPSS2, PBXIP1, PCDHAC1, PCYT2,
PEX16, PFKFB4, PGAP6, PGPEP1, PIK3R3, PIM2, PINK1, PLA2G15, PLAT, PLBD2, PLCD3, PLD3, PLEKHA7, PLEKHM1, PLP1, PLPPR2, PLXNA3, PLXNB3, PMEPA1, POLD4, PPM1H, PRAF2, PSAP, QSOX1, RAB13,
RAB27B, RAB43, RABAC1, RETSAT, RIPK4, RND3, RNF123, RP11-295K3.1, RP11-299H22.3, RTL1, RTL8C, RYR2, SAT1, SDC2, SDSL, SEL1L3, SELENOM, SEZ6L2, SHC4, SHISA4, SLAMF7, SLC14A1, SLC25A20, SLC25A22, SLC25A42,
SLC35A2, SLC35C1, SLC37A2, SLFN5, SMPD1, SNPH, SORBS2, SOX4, SPARC, SPP1, STC1, STRA6, SYNC, SYNGR2, SYNJ2BP, SYNPO, SYTL2, TAOK2, TAX1BP3, TCN1, TCTA, TENT5A, TGFBI, THTPA, TIMP1,
TLE4, TLN2, TMEM132A, TMEM150A, TMEM63C, TMT1B, TNIK, TP53I3, TP53INP1, TPRG1L, TRPV2, TSC22D1, TTPAL, TUBA1A, TUBB2A, TUBB3, TUSC2, TXNIP, VPS18, WBP1L, WNT9A, YPEL5, ZER1, ZMAT3, ZNFX1

Down-regulated or lower (250):
H2BC3, KIF21B, CHAF1B, MASTL, TK1, DEPDC1B, PKMYT1, ARHGAP11A, SMC2, PLK1, RAD21, PLK4, RRM2, RFC4, STMN1, ARL6IP6, SMC4, KIF4A, HJURP, SERTAD4, H2BC26, PSIP1, KIF2C, H3C14, H2BC4,
BUB1B, MKI67, TMEM200B, GJC1, TIMELESS, FANCD2, HMGB1, POLQ, CCDC144NL, CCNB1, H2AC4, UBE2C, MCMBP, PTTG1, ARPIN, ATAD2, H2BC8, SPAG5, MYO19, MCM2, NRM, RAD54L, MELK, ARHGAP11B, H1-0,
PIM1, DTL, KIFC1, KIF20B, RP1-34B20.21, H3C15, H2BC7, KIF23, PCNA, WDHD1, CDC45, H2AC19, MCM4, ESPL1, H2AC12, FBXO5, RMI1, DDX11, NCAPG, DLC1, CHAF1A, GAS2L3, ATAD5, TYMS, H2AC25,
H2BC11, H3C2, FAM111B, BARD1, SMC3, HELLS, PHF2P2, KIF18B, PCLAF, CENPK, MMS22L, DHFR, H4C4, CEP55, TUBGCP3, RAD51AP1, RRM1, ANP32E, RBL1, POLD3, BRCA2, TMPO, HMMR, BRCA1, H2AC17,
SKA3, OGFRL1, XRCC2, NCAPH, IQGAP3, NEK2, ANKRD36C, WDR76, NUSAP1, JADE1, KIF11, RIF1, GNG4, CDK2, H2AC21, TMEM106C, NSD2, FANCA, GINS1, H3C3, NEIL3, VOPP1, CTDSPL2, TICRR, USP1,
H1-2, KIF14, H1-5, FADS1, ASF1B, H2AC11, NFIB, H4C6, FANCI, CASP8AP2, CCNA2, H2BC12, H1-4, SGO1, DLGAP5, NCAPH2, KIF15, ARHGAP19, TCF19, H2BC10, KNTC1, PRIM1, CENPA, TOP2A, GINS2,
TPX2, E2F2, CDCA7L, NUF2, H2BC18, MCM7, CDT1, HMGB2, DNA2, CDCA2, BIRC5, NCAPD2, PHGDH, H3C10, CCNE2, PHF19, MYBL2, ANLN, TROAP, KNL1, SLFN11, RFC5, SACK1D, CCNF, RTEL1,
H2BC17, INSIG1, BLM, CENPH, KIF20A, H2AC14, AURKA, SLC8A1, POLE, CDCA4, H2AC20, H2BC14, MCM6, AURKB, ASPM, PRC1, H4C8, H4C11, NUCKS1, CKAP2L, EXO1, CDCA3, CENPF, UBBP4, HAUS5,
H2BC15, DEPDC1, CLSPN, H2BC5, ZNF367, H2AC8, THOC6, EZH2, H3C4, CDCA5, WDR62, CDK1, MCM10, GTSE1, CDC25A, NCAPG2, H3C1, FOXM1, H2AC13, H3C8, H2BC9, CIT, DYNC2I2, CEP152, POGLUT3,
CENPU, POLA1, PRR11, H3C13, LMNB1, H1-3, H4C1, MEOX2, H4C14, SPC24, E2F8, PBK, LBR, H2BC13, DIAPH3, BUB1, GPSM2, BRIP1, LIG1, UHRF1, DEK, H4C9, CDCA7, H4C2, H3C7
